Organism: Homo sapiens
Source: Harmonizome dataset LINCS L1000 CMAP CRISPR Knockout Consensus Signatures
Set type: gene perturbation
Association: gene-gene associations by differential expression of gene A following perturbation of gene B
Measurement: gene expression by L1000 assay

Increased expression (249):
STC2, CA2, TACSTD2, PCNA, ANXA3, CLU, H1-0, TPBG, STK10, CPB1, ANPEP, TYMS, ADI1, PDGFC, PAK1, ZNF91, AZGP1, ARHGAP29, PLK2, DNAJA3, SERPINA1, GSTA1, TIMP1, SGK1, RYBP,
FOLR1, DACH1, IFI27, SH3BP4, CKS2, CA12, ARG1, LTF, WIPI1, PTGS2, SDC4, CRISP3, CXCL2, DSE, VCAM1, MAMLD1, PPBP, PHLDA1, ABHD4, KRT18, BMP2, HBB, RFTN1, HMGCS2, MFAP3L,
IARS2, TBC1D9, EFNB2, XIC, ENPP2, FIS1, KAZN, CD9, S100A12, RB1, KRT14, FZD2, MGAM, BANK1, MMP9, MET, PDZK1, PPIF, MAGED2, PXDN, ARPP19, SCGB1D2, CEACAM8, MAP7, SNRPB,
ACTN1, FCN3, HSPA1A, PCLAF, DEFA4, HBD, ALDH8A1, CHST15, IGFBP2, DIAPH1, BLTP2, ADIRF, RND3, BCAR3, ASAP2, CXCL12, TMEM204, PRG2, ANO1, RELB, ALG8, AKAP8L, PRDX2, SCGB2A1, TNIP1,
HSPA6, IL6, MS4A3, RTN2, BCAT2, ARMCX2, RBBP8, AUTS2, EVA1B, BCL2L1, DAD1, IRF9, H2BC12, LGALS3BP, ALDH1A3, MAGEA3, FKBP1B, TCN1, PPP1R15A, WSB1, GAB2, CYP4B1, UGT2B28, CMTM6, STXBP2,
AGTR1, RASGRP1, TNNT1, TBX2, FRY, STAB1, SCGB2A2, CACNA2D2, SORBS3, SERPING1, NIBAN1, MSLN, LSM5, POMZP3, FOXD1, HTATIP2, FGF13, CLNS1A, PTER, S100P, ERG, AHSP, PNPLA6, SMURF2, PPP1R16B,
IL6ST, TSC22D1, DYNLL1, SERPINA6, GAREM1, MYL6B, INHBA, BAG3, GPI, MYOF, MT1E, CTSL, GALNT6, ESR1, CDKN1A, GNG5, CX3CL1, SH3YL1, SERPINA5, LRP2, GBA1LP, ADCY9, TPD52L1, RHOB, LOXL1,
MT1F, RETN, LMO2, PDCD2, AKR1C3, AKAP12, LGALS3, ESM1, TNFRSF10B, PLCB1, GALNT3, BST2, PGF, FLRT3, RRAGD, HMOX1, PLIN2, MT1HL1, SMURF1, GALNT14, GPR171, OXTR, EIF2AK3, GOT1, PLXNA2,
ARMCX6, CARD10, IFITM3, MGMT, VEGFC, UGCG, FSTL3, BABAM1, DDIT4, ABLIM3, CTBP2, IRX5, MOK, TOM1L1, ZNF395, LEPROT, CCDC92, STX3, PRKCZ, DNAJC9, PHC2, H2AC6, CST7, MAGEB2, DUSP3,
CUX1, ZNF83, PXDC1, IFITM2, BPI, CRK, G0S2, UBXN6, MAP3K7CL, UGT2A3, LGALS1, RGL1, RAD23A, BRD4, ANKRD12, CD72, RAMP3, DBN1, SERPINE2, EPHX1, CDS2, HPN, SGCE, COLEC11

Decreased expression (250):
CHP1, FCGBP, HMGCS1, ACTG2, CASP10, LGALS13, SERPINF1, RPS4Y1, AKR1B10, BHLHE41, GPX2, S100A7, DUOX2, ZNF589, GAL, PLA2G2A, CEACAM5, SLC5A6, CEACAM7, MMP7, CEBPA, C3, NFKBIE, MAOA, GCNT3,
GJA1, PLN, FABP7, MYH11, COLEC12, TLCD3A, RAMP1, DIPK1A, DPYD, SORBS1, MXRA5, CHRDL1, ASPN, PTPRZ1, APOD, HS2ST1, CNN1, RNASE6, WASHC4, DPYSL3, DES, CYP1B1, EIF1AY, HNMT, ANOS1,
OLFM1, TCTN2, HOPX, SINHCAF, KYNU, FXYD6, CFD, KDM5D, CTNNB1, LMO3, KCNN2, TUBB2A, CTSK, LGR5, R3HDM2, GYG2, TXNDC9, ACTA2, UCHL1, LAMA4, RTN1, PPP1CC, PRUNE2, SFRP4, KRT20,
FZD5, LRP4, TMEM158, PDCD4, PCSK5, MGP, PRKCA, PRKDC, FASN, CCNB1, PRKCB, COL5A2, PLK1, SSPN, SRRM1, ADH1B, MX2, CLEC2B, IKBKE, MMP12, REG1A, ID4, TMC5, INSM1, CES1,
LY6D, BCHE, SPINK5, TUBB2B, S100A8, TNFRSF17, SRD5A1, OPHN1, RARRES1, NRN1, SATB2, SPINK1, MUC4, MEN1, POU2AF1, PEG3, PTGER4, FBLN1, VSNL1, TSPAN8, ELOVL5, PIM1, IRS2, TOX3, GAS1,
NTS, RBBP4, GPA33, TRA2A, DHDDS, FADS1, CD38, PDE4B, SELENOP, PRKAR2B, ACSL5, EIF5A, R3HDM1, TGFBR3, JPT1, REG3A, CS, CHKB, CST1, PDLIM3, ZFP36L2, BEX1, SNAP25, NOX1, HDAC9,
ENO2, IRF8, TADA2A, CD99, MDFIC, DAPK1, COL10A1, CHRNA3, EFNA5, NELL2, PMP22, DHRS9, THBS2, REG1B, CHGB, DCN, TMEM255A, CST6, NCAM1, EFEMP1, TPD52, ENPP1, STON1, PER2, CLCA4,
STMN2, MAP2K6, LGALS9, AEBP1, KRT2, ACOX2, PTCH1, SERPINB3, LCN2, CRABP1, RAB25, COL4A6, CLCA1, ZIC1, HEPH, PPP1CB, L1TD1, DIDO1, EHBP1, SQLE, RNASET2, COG5, LOC283683, FABP1, CXCL14,
FRS2, FGB, C6orf62, ACTC1, FAM117A, SCD5, BCLAF1, MATN2, RUBCNL, KCNN4, PSIP1, SSR3, SCD, PIR, MMP11, KRT1, HSD17B4, ZNF706, SLC16A1, CRYBG1, SYNM, SKP2, CD1A, SERPINB4, KCNMB1,
CSGALNACT1, SMU1, LYN, QRSL1, A2M, AFF1, ALDH3A2, PBX3, STARD5, APLP2, CP, MAB21L2, PGAP1, NFE2L3, ITGB2, LTA4H, PGAP3, NID2, TFPI, MOXD1, INA, CASP1, LEFTY1, MALL, SPAG16

Gene list: MMAA
methylmalonic aciduria (cobalamin deficiency) cblA type. The protein encoded by this gene is involved in the translocation of cobalamin into the mitochondrion, where it is used in the final steps of adenosylcobalamin synthesis. Adenosylcobalamin is a coenzyme required for the activity of methylmalonyl-CoA mutase. Defects in this gene are a cause of methylmalonic aciduria. [provided by RefSeq, Jul 2008] (NCBI Entrez Gene Database, 166785)
Link: https://ncbi.nlm.nih.gov/gene/166785
